Set: CPC006 MDST8 6H-px12-30.0
Species: Homo sapiens
Database: Enrichr library LINCS L1000 Chem Pert
Set type: genes differentially expressed after treatment with a drug or compound
Resource: https://clue.io/

Up-regulated or higher (74):
ADAMTS7 ADCY2 AKR1C1 ANXA2 ASRGL1 ATP5PO ATP9A AURKA BEX4 BNIP3L BTBD7 C2orf68 CALU CCDC25 CCL25 CCN2 CCR3 CD84 CHMP4A COL1A1 CYLD DICER1 DPY19L4 EPS8 ETHE1
FAM149A FAM20B FAM234B FBN1 FBXO24 FKBP1A FN1 GADD45A GOLGA2 GPC1 GPD2 GYS1 HDGFL3 HERC6 HSP90B1 HSPA13 HSPH1 HTR2C IGHM IL15 IL27RA ITGB3 LRRC15 MAP4K5 MAPKAPK2
MAU2 MELK NPBWR2 NR2F6 PHGDH PMP22 PMPCA PNLIPRP2 PNOC PTK2B PTMA PYGL RARB RBM15B RMC1 RSU1 SESN1 SFN ST3GAL6 STAMBP TCP10L3 UBE2C UBQLN2 ZC3H7B

Down-regulated or lower (99):
ACAA2, ACO2, ALDH9A1, ALDOA, APOOL, APPBP2, ASB8, ASXL2, ATF1, AVEN, BBIP1, BCAT2, BICD1, BLZF1, C14orf93, C1orf21, C1QB, CAMK4, CAMLG, CAND2, CAPN10, CAPN9, CCL18, CD3E, CDK7,
CHD8, CLEC1B, CLTA, COL4A3, COPB2, COPZ1, COPZ2, CRYZ, CTTN, CUL9, CXCR5, CYTH2, DCUN1D4, DEGS1, DKK3, DNPH1, DPYD, DR1, DTX2, DUSP3, ETF1, EXOSC4, FGF14, FPGS, GFPT1,
GJD2, GRB10, H2BC8, HEBP1, HLA-DRA, HLF, HLTF, HMOX1, HNRNPH3, IGF1R, IGFALS, IL1R1, IL22RA1, IL6ST, KCNA6, KNOP1, L1CAM, LST1, MARS1, MBOAT7, NALF2, NHLRC2, NOTCH1, NPAS1, NPAS2,
NPM1, NPR2, NR2E3, NRG1, NRIP2, NRIP3, OR10J1, PATJ, PGM1, PMS2P3, PPIB, PPID, PTPN13, PUF60, SATB1, SHCBP1L, SNHG20, SNX6, TAF6, TBC1D16, TMEM230, TPI1, XBP1, ZNHIT3
